CPC008 MCF7 24H-geldanamycin-10.0
Homo sapiens, Enrichr library LINCS L1000 Chem Pert

Set type: genes differentially expressed after treatment with a drug or compound
Resource: https://clue.io/

Up-regulated or higher (115):
TEAD3, COPS8, ENTREP3, GNL3L, AGPAT3, IGHM, DICER1, IDUA, HSPH1, ACO2, CFH, SUGCT, LRFN4, GTF2H3, IGFBP1, FBXO24, CLCN7, TRIM13, CSF3R, CNDP2, CPD, DKFZP434A062, CYP2E1, SPACA9, CDKN2D,
PKLR, AGPAT4, ALDH3B1, QKI, ASPHD1, ZNF783, CLU, CAPN1, PTGES, TLCD3A, EBP, ZNHIT2, AIMP1, CRYZ, DST, CACNA1D, ERO1B, DNMT3L, PKP3, MYLK, ELK1, AKT1, NRG1, ZC3H7B, DCLK1,
ADCY9, CETN1, ETV2, NPAS1, TRPV6, ADH5, CEP68, ALOX5AP, CLEC4A, POU5F1P4, ARHGAP33, MELK, DSG2, MTHFD2, ZWILCH, LMO4, CAPN10, DHRS12, PRY, AMOT, HUS1, ARHGAP22, CMAS, HAVCR1, HBB,
GRIK1, ZXDB, IQGAP1, CNKSR1, CAMK2B, CHD5, ERG28, ZNF586, APOC1, CEP76, ZXDC, CYP46A1, TP53BP1, DDX4, ADCYAP1, ARHGAP19, SHC1, HBS1L, GLRX, CCNA2, ABCF2, CTRB2, ARL4C, CUL9, PSMB5,
ZWINT, FADS3, ZNF451, DDB2, BIRC2, DPM2, GYS1, HHLA1, MIA2, AURKA, CHMP1B, ENSA, CRLF1, STIMATE, CD36

Down-regulated or lower (121):
AAGAB ABCA7 ACOT7 ACTB ADAM22 ADGRB1 ADH5 AKR1C1 ALDH6A1 AMDHD2 ANKRA2 ANXA2P3 APBA2 APOOL ARF1 ARFIP1 ARL1 ARNT ASB4 ASGR2 ASIC4 ASS1 ASTN1 ATG2B ATP6V1D
BAHD1 BCAR3 BCLAF1 BFAR C2CD5 CAPN2 CAPRIN2 CARMIL1 CASP2 CAT CCL5 CD320 CD86 CDC25A CDC40 CDK1 CEP290 CEP97 CHI3L1 CHMP6 CHTOP CLPTM1 CSH1 CTNS CTTN
CYP3A43 DPP6 DSCC1 DZIP3 EHMT1 EIF4EBP1 ELP1 EPB41L1 ESRRA FCGR2C FER1L4 FGF2 FHL1 FKBP4 FOLH1 FRMD4B FTCD GABRQ GATA3 GFER GFRA3 GIP GMDS GOLGA6A GPC4
GRAMD4 GRIA3 GRIK3 GUCY1A2 GUF1 H3-3B HADHB HAND2 HEBP1 HGFAC HLA-DMA HLA-DRA HLF HLTF HPGDS IFNA2 KIF14 KXD1 LOC100287387 LPGAT1 MACF1 MRPL19 NCK2 NRAS PAICS
PLK1 POLD4 POP4 PRKACA PRLH PSMG1 RAB27A RFC2 RFX5 RPS6 RRP8 RRS1 SINHCAF SLC19A4P SLF2 SMNDC1 ST3GAL5 TIMM9 TRAM2 UBE3C ZMYM2
